NT5C2
Homo sapiens, CM4AI KOLF21J CRISPRi Gene Perturbation Atlas, Harmonizome

Up-regulated genes (234):
ACO1, ACSBG2, ADAM7, ADGRD1, ADGRE3, AHCYL1, AIFM3, AK8, ALDH1A2, ALPK2, ANAPC2, APBB1IP, APOBEC3A, APOL3, ARHGAP24, ARMH2, ASAH2, AVP, BAAT, BDKRB1, C10orf90, C1QTNF9, C2CD2L, C6orf58, C9orf152,
CALM2, CAMP, CCDC71, CCSER1, CCT8, CD27, CD33, CD68, CFHR1, CHRNB3, CHRNG, CIMAP1B, CLEC4C, CNTNAP4, COL12A1, COLEC11, COX8C, CPA1, CPNE5, CPSF4L, CSDC2, CUL1, CXCL16, CYSRT1, CYTH4,
DAND5, DAXX, DBX2, DCLK2, DCLK3, DDR2, DDX10, DDX3X, DIRAS2, DNAH1, DOK7, DPF3, DRC1, DRICH1, DUOX2, DYDC1, DYNLRB2, EIF2B1, ELAVL4, EMP1, ENOPH1, ENTHD1, EPCIP, EVPLL, FADS6,
FAM167A, FAM181B, FAM186A, FAM187B, FAM194C, FAM209B, FAM90A26, FBXL15, FBXO15, FBXO25, FCGR2A, FCMR, FLI1, GBX1, GCNT7, GDPD1, GHRH, GJB1, GLTP, GNLY, GNPAT, GOLGA6A, GOLGA7B, GRM2, HCST,
HES6, HIC1, HMGXB4, HPD, HS2ST1, IFIT1B, IL21R, IL24, IQCN, IRF2, ITGAL, ITGBL1, KCNMB1, KIAA1191, KISS1R, KY, LANCL3, LCN12, LOC114841035, LOC124902436, LOC124902694, LONRF3, LZTFL1, MEI1, METTL21C,
MFSD6L, MROH5, MRPL53, MST1R, MTMR11, MYH7B, MYL7, NET1, NFE2, NMUR1, NPAP1, NPIPB7, ODAPH, OR2A7, OTUD6A, OVCH1, OVCH2, OXT, P2RY6, PAGE4, PAX7, PCDHGA2, PCDHGA5, PCDHGA7, PCDHGB5,
PEAR1, PGAM4, PGBD4, PHLDB1, PIERCE2, PKD2L1, PLAAT2, PLEKHN1, POSTN, PRDM7, PRKCG, PRSS23, PSG3, PSMC3IP, PSTPIP1, PTGDR2, PTPN20, RAB30, RAB36, RAG1, RAMP1, RGL4, RNF39, ROPN1B, RPAIN,
RTL5, S100Z, SACK1A, SCARB1, SERPINB8, SFTPD, SGCG, SHBG, SHE, SIM2, SIRPG, SLC22A8, SLC23A3, SLC26A4, SLC2A13, SLC35F5, SLC36A1, SLC46A3, SLC47A2, SLC52A1, SLC6A12, SLC6A17, SLC6A18, SLC6A3, SLTM,
SMARCAL1, SMPDL3A, SPATA22, SPATA31H1, SPP2, SPRN, SPTBN5, TACC1, TAF9B, TAS2R1, TBC1D10C, TEX13C, TEX52, TFCP2L1, TIPE1, TM4SF1, TM4SF19, TMEM225B, TMEM86A, TMPRSS6, TPTE2, TRAF7, TRIM15, TRPM2, TUBB1,
UBE2QL1, UBE2U, UGT1A8, WDR87, WEE2, YAF2, ZBED6, ZER1, ZNF835
